# CPC004 VCAP 24H-ru 24969-10.0

Organism: Homo sapiens
Source: Enrichr library LINCS L1000 Chem Pert
Set type: genes differentially expressed after treatment with a drug or compound
Resource: https://clue.io/

Up-regulated or higher (14):
- ASB4 (ankyrin repeat and SOCS box containing 4)
- AMZ2 (archaelysin family metallopeptidase 2)
- DSN1 (DSN1 component of MIS12 kinetochore complex)
- GNA11 (G protein subunit alpha 11)
- PKIG (cAMP-dependent protein kinase inhibitor gamma)
- ANKRD12 (ankyrin repeat domain 12)
- ZXDC (ZXD family zinc finger C)
- PLS1 (plastin 1)
- ATP9B (ATPase phospholipid transporting 9B)
- CEP104 (centrosomal protein 104)
- CHMP6 (charged multivesicular body protein 6)
- CENPM (centromere protein M)
- CD81 (CD81 molecule)
- ZWILCH (zwilch kinetochore protein)

Down-regulated or lower (13):
ACTB, ADA, APBA1, BICD2, CCDC85B, CEBPD, CNPPD1, CUL4B, DPT, F11R, GPR161, ZSCAN12, ZYX
